Silenced gene: UST
Species: Homo sapiens
Database: CM4AI KOLF21J CRISPRi Gene Perturbation Atlas, Harmonizome

Up-regulated genes (239):
CELA1, FAM246C, AKR7A3, ADAM21, SCN10A, CHTF8, KLF12, SMIM38, SLC36A2, RASL10B, B3GALT2, MISP, TMPRSS3, HSD17B1, FCER1G, GBA3, LRG1, ARL6IP4, METTL2A, CLCN1, GRHL3, HTD2, TRPV5, ADAMTS14, HAMP,
ELAVL4, KLF5, LOC124905976, DRD4, SCNN1B, FNDC8, FXYD2, BHLHA9, IFITM10, ASPDH, CSAG3, COPZ1, PLA2G5, PDCD1LG2, ITIH6, CCDC82, C11orf96, RAPSN, NOTCH2NLB, TRPC5OS, RAB36, ORC5, UPK1A, GALP, SCG2,
SIRPB1, ARL5C, SLC25A41, WDR87, RTL9, CXCL13, EGR3, PMIS2, C1orf146, FAN1, PLCG2, KRTAP13-4, KLHL10, PPP1R14D, TBX3, SCNN1G, TBPL2, PTGER4, TUBB, PRXL2C, SDR16C5, ALPG, ZNF639, TGM4, OR52E4,
ASB5, PPT2, COL11A2, SPAG4, P2RY11, TMEM40, SH3BP4, KDR, OR8D4, LYZ, CD5L, PSMC5, GTPBP6, PITRM1, LTBP2, FASTKD4, SLC47A1, PIEZO1, TSGA13, STXBP5L, INHBA, ACOX2, ADCY1, ATP1A4, SACK1A,
APOL6, ACADL, PIF1, IQCE, ATP13A4, OR10AG1, EIF2B5, DDC, RNF227, PHOSPHO1, SAMD5, MYBPHL, GABRA4, FSD1L, HPX, DBH, CD163L1, ERICH6B, ANKRD63, AHNAK2, B3GNT3, ADH5, NINL, NPFFR2, KCNJ16,
ZNF169, MRPS2, COX4I1, RABEPK, SUSD2, FAM151A, SHMT1, CCT5, SGCG, UPK3A, IL31RA, CALM2, CASP5, F2RL1, BANF2, MGAM, PLEKHG7, KCNMB1, CLPX, TM4SF19, TPPP2, SPNS2, ACTA1, ATP10B, CSDC2,
IGFBP7, MR1, ACSM4, AGO4, XKRX, SIM2, BLNK, ARHGAP20, NINJ1, CMKLR1, EFCAB9, MARCOL, EMCN, GNA14, PROK2, NPAS4, ZAP70, CLEC14A, REN, SYPL1, CT55, CCR4, SYNDIG1L, OR5A1, GALNT15,
GRP, C6orf52, CLEC1A, SNTA1, SMYD1, FBN3, CD6, PROX2, ATOH1, PPP2R3C, HCFC2, TAS2R50, LMOD2, LIPC, ACOXL, IFNGR2, NOD2, VAV1, ATP2A3, MRGBP, AMPD1, SLC25A45, ICAM4, SP100, TMEM88,
HDAC6, FLT3, OVOL3, SDK1, ASCL5, WDR54, MCHR1, PF4V1, MYL7, BAHCC1, MS4A7, KRTAP9-9, BTN2A1, PIGZ, TUBA4B, PKP1, C12orf71, CPA3, PCDHGA3, TTC16, SPRR2F, TPTE, LOC124903233, VSTM2L, MUC16,
P2RX2, GRIN1, OR5AR1, ENDOD1, CNPY2, C13orf46, PRR4, TEKTIP1, GPRC5A, ODAD1, ALAS2, TNFRSF8, TNFRSF10B, PSKH2
